Organism: Homo sapiens
Source: Harmonizome dataset NIBR DRUG-seq U2OS MoA Box Gene Expression Profiles
Set type: drug perturbation
Association: gene-drug perturbation associations by differential expression of gene following drug perturbation
Measurement: gene expression by RNA-seq

Increased expression (2):
CCT5 FKBP1A

Decreased expression (1):
- COL1A1 (collagen type I alpha 1 chain)

Gene set: AA-81-CY65_10uM
Dose=10uM, N-Methyl-beta-carboline-3-carboxamide, GABA(A) BZ Site Receptor Inverse Agonists targeting GABRA1, GABRA2, GABRA3, GABRG2, GABRA5, GABRA4, GABRA6, GABRG1, GABRG3 (Novartis, 4375)
Link: https://pubchem.ncbi.nlm.nih.gov/compound/4375
